Repurposes Suppress Nfκb Triple GSE155685 3
Homo sapiens, Enrichr library RNAseq Automatic GEO Signatures Human

Study: GSE155685
Set type: genes differentially expressed between conditions of a GEO RNA-seq study

Up-regulated or higher (250):
ABHD12, AC005943.2, ACTG1, ADAM15, ADAMTSL5, ADI1, AHCY, ALPP, AP1M2, AP1S1, AP2S1, AQP3, ARL4C, ARPC4, ARRB1, ATP6V0B, ATP6V0E1, ATP6V1F, B3GNT3, BCL2L1, BSCL2, C19orf33, C1orf116, C1QTNF6, C3,
CABLES1, CALB2, CCN5, CCNA1, CCND1, CD151, CD34, CD83, CD9, CDC34, CDC42BPG, CDH1, CDH3, CDKN1A, CEMIP, CGN, CLIC3, CLTB, COX5B, COX6A1, CPA4, CRISPLD2, CRYBG2, CSAG1, CST1,
CST2, CST3, CST4, CTSD, CXCL14, CYB561A3, CYC1, CYP26B1, CYTH4, DAPK2, DCTN3, DCTPP1, DHCR24, DNAJC5, DPP3, DUSP23, EBP, EFNA1, EHD1, ELF3, ELOB, EMC10, EPB41L1, F13A1, FAXDC2,
FBXO2, FDPS, FDXR, FHL2, FHOD3, FIS1, FKBP1A, FKBP4, FN1, GABARAP, GBA1, GCHFR, GET3, GFUS, GINS4, GJB3, GREB1, GSN, GSTK1, HAVCR2, HECW1, HEXA, HMOX1, HSD17B10, HSPB8,
ICAM1, IGFBP4, IGFBP6, IL32, INAVA, INHBB, IRF1, IRX3, ISG15, ISG20, ITPK1, JPT1, JUND, JUP, KCNE4, KCTD11, KRT13, KRT18, KRT19, KRT7, KRT8, KRT80, LAMC2, LAMTOR1, LFNG,
LOXL4, LPCAT3, LSM10, LTB, MAB21L4, MAGEA12, MAGEA3, MAGEB2, MANEAL, MAPKAPK3, MARCKSL1, MGAT5B, MIEF2, MISP, MMP24OS, MRPL41, MYEOV, MYL6, MYO18A, NAA38, NCF2, NDUFA13, NDUFB2, NDUFB8, NFKBIA,
NHERF1, NLRP2, NME1, NOL6, NPPB, OASL, OLFML3, OTUB2, PADI4, PAPSS2, PDGFB, PDLIM1, PHETA1, PHPT1, PKM, PKP3, PLCD3, PLIN3, PLPP3, PMVK, POLR2L, PORCN, PRDX2, PRELID1, PRSS23,
PTTG1IP, PTX3, RAB37, RAB5IF, RASGRF1, RASGRP1, RHOC, RHOD, RHOF, RNF223, RNPEP, ROMO1, RP11-515E23.1, RPLP1, RPS19BP1, RPS2, RPS6KA2, RPS6KA4, RPSA, S100A9, SAA1, SDC4, SEC14L2, SELENOW, SEMA3B,
SERINC2, SERPINA1, SERPINA9, SERPINB6, SFN, SHB, SIN3B, SLC25A1, SLC35F6, SLC6A9, SLC7A5, SLCO3A1, SMOX, SMPD2, SNX17, SPECC1, SPINT1, SPIRE2, SYBU, TAGLN2, TFAP2C, TGM2, THBS2, TINAGL1, TK1,
TMED3, TMEM179B, TMOD1, TMPRSS3, TNFAIP2, TNFRSF12A, TNFRSF9, TNIP1, TNS4, TPI1, TRAF1, TRAF4, TRAPPC5, TRPM2, TSPAN15, TSPAN17, TTC7A, TUBA1A, TWF2, UBL7, UNC13A, UQCR11, ZC3H12A, ZDHHC9, ZNF219

Down-regulated or lower (250):
VPS54, SAMD4A, CALD1, CDYL2, AKAP12, CEP170, LAMP3, ESAM, DDI2, ANK2, SERPINE1, AKT3, MDM4, DIAPH3, EGR1, SNX25, ZNF121, MIA3, STK17B, PTPRJ, HSPA1B, SLIT2, SLC7A2, KNTC1, ZNF841,
IL11, TNFSF15, PTPN12, TM4SF1, NBPF9, SETDB2, SCG5, SCN5A, NUP153, OTUD3, ZNF432, CSPG4, GGNBP2, APAF1, CAMK2D, KRT81, LYAR, EPG5, BEND7, HSPA1A, CAB39, ZNF761, ZBTB37, TARBP1, LUC7L3,
SH3D19, ADCY7, ZCCHC14, PRMT9, GOLGA8B, SYNE2, SERTAD4, SUV39H2, EIF4G3, CCNA2, ARG2, ZNF331, NNMT, MYO10, ANKHD1, SENP6, INSYN2B, AHNAK, RAP1GAP2, CIT, RRAD, DUX4L33, ARHGAP11B, DOP1B, ENTPD4,
CDC50A, RBM15, RP11-488L18.4, FGF5, LMO7, TRAF5, HK2, PPM1K, SMC3, NAE1, MDN1, CST7, TBL1X, ARC, UPF2, WDR27, SAT1, CD55, SPTLC2, NFIB, IL24, CBX1, PLK4, RP1-152L7.5, SMURF2,
CNKSR3, LARP1B, POU2F2, NFYA, USP47, RNF168, CPAP, C6orf62, ZKSCAN1, TGFB2, EIF3A, TOP2B, KAT6A, HAS2, MOB3B, EIF5B, TASOR, RCN1, TXNIP, LRRC37A4P, COL12A1, ZNF182, ZC3H13, NIBAN1, FOS,
MYH10, HSP90B1, ALPK2, PDE8A, GSDME, UACA, CD82, EXPH5, ARHGAP11A, YME1L1, CNTNAP1, AFF1, UBR2, DNTTIP2, ANTXR2, ZNF165, LCN2, NBPF20, AP000769.1, BAZ1B, IGDCC4, PRR14L, CRADD, NF1, TNRC6A,
TENM2, PPARA, AHSA2P, TTC3, AC013461.1, USP24, COL15A1, SMG1, AASS, EPAS1, ZEB1, FBXW2, LIMCH1, HEG1, ZBTB18, TRAM2, BLTP3A, HERC2P2, DDX10, GRAMD1B, CUL2, PNN, KIF13A, CFDP1, ARHGAP21,
ZNF83, BNIP2, NPC1, SLC4A4, RBM17, MALT1, DDIT3, CLMN, ARHGAP42, ASNS, SGK1, NFAT5, E2F7, RPS6KB1, G0S2, BMPER, HSPA6, CH17-472G23.4, MMP1, NRP2, IVNS1ABP, EDEM1, MTMR4, PAPPA, NSD1,
MED1, AGPAT5, PEAR1, METAP2, DOCK9, CDK5RAP2, EGFR, FSTL1, MMP3, GOLGB1, PEAK1, HSPA5, ZNF766, PPP4R3A, HOXB9, NIN, SUCO, FRMD4A, SLC2A3, HS3ST3B1, DNHD1, RNF6, PHF10, NFIL3, PUM3,
IFI16, ADAMTSL1, TMEM192, TSC22D2, CENPF, TGFBR1, TFPI2, DSE, DENND11, DDX60L, USP32P2, TTBK2, COL8A1, VPS13D, FRYL, SERPINB2, RBBP6, ATF3, UAP1, LONRF1, GEM, PTPRM, FAT3, AREG, NCAPG2
